Gene list: Chrysophanic-Acid
Species: Homo sapiens
Database: Enrichr library LINCS L1000 Chem Pert Consensus Sigs
Set type: genes differentially expressed after treatment with a drug or compound
Resource: https://maayanlab.cloud/sigcom-lincs/#/Download

Up-regulated or higher (249):
MELK, C1QB, UGP2, MAPK1, ALDH2, ZNF395, CD99, SEMA6A, NFE2L2, SELENOT, BTG1, PPP1R3C, SCD5, GPR37, SATB1, POSTN, TASOR2, PBX3, LGR5, ELANE, GBE1, GUCA2A, AZGP1, PEX11A, KRT19,
SCARB2, DNAJC7, GRIA2, DHRS9, STEAP3, SLC39A6, ADAMDEC1, PTPRK, ACYP2, COMMD10, ACOX2, GDE1, TBCB, FAR2, DNMT1, TOMM22, SCAMP1, PEG3, GAL, CBX6, MPC2, CA2, ANP32A, PRAME, PDE8B,
SDHB, GLUL, HSPA4, COMT, SPARCL1, CITED2, FKBP5, ITGA6, RHOB, EXOC5, PDE8A, FNDC3B, FBN2, NTRK2, GALNT12, LAIR1, NREP, SLC16A1, NDRG2, PHKA1, ME2, RBBP4, MUC2, LGMN, HLA-DRA,
C1QA, TMEM255A, BEX1, FABP7, AP3B1, ATP1B2, DUSP1, OPHN1, PLAC8, PLAAT4, CTSZ, MPO, DBI, ACTG2, ZG16, STX4, CCNA2, AK4, MANBA, MGP, CFD, NEBL, LIMCH1, PI4KA, NTS,
SFRP1, MS4A4A, CYBRD1, HLA-DQA1, PLP2, ZDHHC11, TENT5A, GLIPR1, HLA-DPA1, LYZ, CREG1, A2M, ARNT2, OXA1L, LPXN, TRIM14, AKAP12, DHRS2, S100A7, RAB5C, CAV1, TMEM43, ANO1, DLK1, IL1R2,
CD164, CLCA1, KIF5B, YBX3, CHGB, KRT20, DMXL2, CTSS, TOX3, BUB1B, CREBZF, RAC2, NRN1, TMEM230, HMGA2, SPP1, SAP30, COL9A3, RETREG1, AHNAK, GABRB1, RNF130, FAM114A1, PTPRF, EIF5A,
ADAT1, SDC2, EIF3A, ITM2C, AKR1B10, SRSF1, FCGBP, RBMS1, CD9, ARHGEF40, SOSTDC1, ELAVL1, PITX1, TFPI2, SLC25A5, GPSM3, PLEKHA1, NETO2, CANX, COL1A2, ANXA1, CXCL9, KTN1, IFT57, ITPR1,
CIB1, UBE2E3, ADORA2B, ALDH1A1, CIAO3, KCTD20, NFYA, PCBP2, HHEX, MIF, VIM, CALML5, PUM1, MGST3, MAN2A1, RNFT1, PRDX3, EDN3, GNAQ, PAN2, FOXD1, PLPP3, IGFBP3, MYB, EMP3,
NME4, SRSF10, TSPAN7, CELSR1, BAALC, GREM1, ACTA2, GJA1, APOBEC3B, DDT, CTNNA1, ASPH, TRAM1, CEACAM6, FABP6, ADAM28, SLC4A4, FHL1, OSBPL1A, CRKL, DOP1B, MYCBP, EIF5, ANXA6, FLNB,
DRC9, YIPF5, STAR, CD59, RNASE6, IGFBP5, MYO1B, GOLIM4, HSPB1, GGA2, TPD52L1, CYP4B1, NOL3, HACD3, MS4A12, RANBP1, LTF, SLC26A3, ACLY, CABIN1, SH3BGRL, ZNF207, YWHAH, SNX13

Down-regulated or lower (245):
OLFML3, GZMB, GNLY, KRT23, MMP2, CXCL8, SLC4A1, FBLN1, RNF144A, CHAC1, TDO2, DEFB1, TRIB1, AREG, TNFAIP6, PLK2, BCL2L1, ELOVL6, PPP1R16B, PHLDA2, ABCC4, ASRGL1, GUCY1B1, ANPEP, CDC42EP3,
LYPD1, SPON1, SIRT1, KLF10, CAMSAP2, G0S2, LAPTM4B, SPINT1, ATMIN, NRGN, SGPL1, BCAM, FCN1, BST2, IRF4, USP1, ZFP36L1, CXCL1, ADCY1, TGM3, COL5A1, TTR, TAX1BP3, TFAP2A, CXCL2,
CHMP4A, PTGDS, GMPR, RAI2, ANXA9, CCL20, TGM1, XBP1, ATP8A1, MMD, DNAJB12, SLC11A2, SLC34A2, IGF1, MUC16, SUCO, TUBB2A, RAP2B, MCUB, CYB5R1, STEAP1, GALNT1, FECH, ALDH1A3, SERPINA1,
PTX3, LCN2, AMOTL2, AREL1, LAMC2, S100A12, DPYSL3, RELB, PDZK1IP1, FKBP11, CXCL6, TNFAIP3, EGR3, COMP, PPIE, RBP4, RDH11, TMX4, CILP, DPYSL2, PLEKHF1, S100P, SCNN1A, NUAK1, HSPA6,
MPRIP, PELI1, MICAL2, NAA50, THBS2, GPR137B, ASCC3, INTS6, PLCB1, TCN1, UGCG, MSMO1, SPINK1, VCAM1, GOLT1B, RRBP1, TSPAN13, NUDT4, RPIA, WT1, TBPL1, CAVIN3, FOSB, SP2, DNM1,
HMGCS1, KLK11, HP, GNPTAB, ACBD3, AMPH, PI3, GCH1, BEX3, MMP9, TM9SF2, THBS1, AHSP, PDGFRL, SEH1L, CD200, CFB, LXN, TNFRSF10B, CLIC5, NMNAT2, DLC1, LMCD1, LIF, COL11A1,
PPP4R1, RNF6, PTGIS, RGS2, PHTF2, IFITM1, MSLN, PPM1B, ACSL1, SLC19A2, IL1RN, SEMA4C, SLC12A8, EML3, ZBED2, FAM3C, KLK10, DUSP6, NRBF2, TRIP10, CDK17, SLC25A44, CLDN16, NNMT, PFKFB3,
SEC24A, GZMH, CRISP3, AMACR, PF4, PLXNC1, ADGRG2, THY1, HBD, CYP51A1, CLIC3, E2F3, OSBPL8, SST, CYP1B1, DCN, NAMPT, DHCR24, PDGFA, DNAJB1, PDGFD, GMNN, LRRC15, CREB3L1, LGALS8,
DKK1, TACSTD2, PAEP, HSPA1A, ARG1, QPCT, NR4A1, TMEM97, KRT14, PPBP, CCNA1, IFITM2, GREB1, SYT1, DDIT4, PHLDA1, COL5A2, CLDN10, DUSP7, PSMG2, IFRD1, CRYBG1, F2RL1, ADAMTS5, SUPV3L1,
SLC7A1, IL32, CBLB, EGR1, ATG3, PANK2, SCML1, NBL1, PRKCZ, UFM1, G3BP1, ALAS2, VAPA, CRISPLD2, CDIPT, SNCA, ANXA3, UCHL3, BASP1, EPB42
